# BRD-A42737819_-666_MCF7_6.0_h_10.0_um

Organism: Homo sapiens
Source: Harmonizome dataset LINCS L1000 CMAP Signatures of Differentially Expressed Genes for Small Molecules
Set type: small molecule perturbation
Association: gene-small molecule associations by differential expression of gene following small molecule perturbation
Measurement: gene expression by L1000 assay

Increased expression (36):
FCGBP, MATN2, FADS1, TGFBR2, KDM3A, PIP, CCND2, DPYSL2, GPATCH8, FCN1, ANXA5, PCDH9, BTG1, TGFBI, DUSP10, COCH, CXCL8, DEGS1, DLK1, TIPARP, ALDH1A2, ARG2, ZIC1, ITM2A, CKAP4,
TSPO, UCHL1, MEX3C, CD14, PEG3, SPON2, TRIM29, 1060P11.3, GOLGA8A, GPX2, AKR1B1

Decreased expression (34):
- ACD (ACD shelterin complex subunit and telomerase recruitment factor)
- ATP9A (ATPase phospholipid transporting 9A)
- CA2 (carbonic anhydrase 2)
- CCND1 (cyclin D1)
- CNOT4 (CCR4-NOT transcription complex subunit 4)
- COL3A1 (collagen type III alpha 1 chain)
- DNAJA3 (DnaJ heat shock protein family (Hsp40) member A3)
- FOS (Fos proto-oncogene, AP-1 transcription factor subunit)
- H1-2 (H1.2 linker histone, cluster member)
- H2BC12 (H2B clustered histone 12)
- H2BC5 (H2B clustered histone 5)
- H3C10 (H3 clustered histone 10)
- HMOX2 (heme oxygenase 2)
- HNMT (histamine N-methyltransferase)
- HOXB2 (homeobox B2)
- KAZN (kazrin, periplakin interacting protein)
- KRT6B (keratin 6B)
- LAPTM4B (lysosomal protein transmembrane 4 beta)
- LMO3 (LIM domain only 3)
- MPO (myeloperoxidase)
- NPR3 (natriuretic peptide receptor 3)
- PXDN (peroxidasin)
- RFTN1 (raftlin, lipid raft linker 1)
- RGS4 (regulator of G protein signaling 4)
- S100A2 (S100 calcium binding protein A2)
- SFTPB (surfactant protein B)
- SFTPC (surfactant protein C)
- SLC15A2 (solute carrier family 15 member 2)
- SLC1A1 (solute carrier family 1 member 1)
- SLC39A8 (solute carrier family 39 member 8)
- TNS3 (tensin 3)
- TPD52L1 (TPD52 like 1)
- TRD (T cell receptor delta locus)
- WNT5A (Wnt family member 5A)
